Organism: Homo sapiens
Source: Enrichr library LINCS L1000 Chem Pert
Set type: genes differentially expressed after treatment with a drug or compound
Resource: https://clue.io/

Up-regulated or higher (88):
- ABI2 (abl interactor 2)
- ABL1 (ABL proto-oncogene 1, non-receptor tyrosine kinase)
- ACOX1 (acyl-CoA oxidase 1)
- ALDH1L1 (aldehyde dehydrogenase 1 family member L1)
- AOX1 (aldehyde oxidase 1)
- APOE (apolipoprotein E)
- APOOL (apolipoprotein O like)
- ARHGAP25 (Rho GTPase activating protein 25)
- ARHGAP28 (Rho GTPase activating protein 28)
- ASB6 (ankyrin repeat and SOCS box containing 6)
- ASF1B (anti-silencing function 1B histone chaperone)
- ATXN2L (ataxin 2 like)
- AVIL (advillin)
- BATF (basic leucine zipper ATF-like transcription factor)
- BLCAP (BLCAP apoptosis inducing factor)
- CA12 (carbonic anhydrase 12)
- CA14 (carbonic anhydrase 14)
- CACYBP (calcyclin binding protein)
- CAPZA2 (capping actin protein of muscle Z-line subunit alpha 2)
- CBFA2T2 (CBFA2/RUNX1 partner transcriptional co-repressor 2)
- CCDC144A (coiled-coil domain containing 144A)
- CCDC92 (coiled-coil domain containing 92)
- CCNF (cyclin F)
- CD58 (CD58 molecule)
- CDK13 (cyclin dependent kinase 13)
- CDK2 (cyclin dependent kinase 2)
- CDK2AP1 (cyclin dependent kinase 2 associated protein 1)
- CDK4 (cyclin dependent kinase 4)
- CDS2 (CDP-diacylglycerol synthase 2)
- CFAP45 (cilia and flagella associated protein 45)
- CHRDL1 (chordin like 1)
- CHTOP (chromatin target of PRMT1)
- CLASP2 (cytoplasmic linker associated protein 2)
- CLPX (caseinolytic mitochondrial matrix peptidase chaperone subunit X)
- CRISP1 (cysteine rich secretory protein 1)
- CRISP3 (cysteine rich secretory protein 3)
- CRK (CRK proto-oncogene, adaptor protein)
- CYP2A7P1 (cytochrome P450 family 2 subfamily A member 7 pseudogene 1)
- DLGAP4 (DLG associated protein 4)
- DNAJC9 (DnaJ heat shock protein family (Hsp40) member C9)
- DPT (dermatopontin)
- DSG2 (desmoglein 2)
- DYRK2 (dual specificity tyrosine phosphorylation regulated kinase 2)
- ELP4 (elongator acetyltransferase complex subunit 4)
- EP400 (E1A binding protein p400)
- FAM120A (family with sequence similarity 120 member A)
- FGFR2 (fibroblast growth factor receptor 2)
- FHL5 (four and a half LIM domains 5)
- FRS2 (fibroblast growth factor receptor substrate 2)
- GFAP (glial fibrillary acidic protein)
- GHR (growth hormone receptor)
- GMNN (geminin DNA replication inhibitor)
- GNB5 (G protein subunit beta 5)
- GPR12 (G protein-coupled receptor 12)
- GTF2E2 (general transcription factor IIE subunit 2)
- GTPBP8 (GTP binding protein 8)
- HEBP1 (heme binding protein 1)
- HLF (HLF transcription factor, PAR bZIP family member)
- HLTF (helicase like transcription factor)
- IPPK (inositol-pentakisphosphate 2-kinase)
- ITGAE (integrin subunit alpha E)
- MISP (mitotic spindle positioning)
- MSH6 (mutS homolog 6)
- NAXD (NAD(P)HX dehydratase)
- NOTCH1 (notch receptor 1)
- PCNX4 (pecanex 4)
- PLS1 (plastin 1)
- PMAIP1 (phorbol-12-myristate-13-acetate-induced protein 1)
- POLR1HASP (POLR1H antisense, pseudogene)
- PTK2B (protein tyrosine kinase 2 beta)
- PTPRF (protein tyrosine phosphatase receptor type F)
- RPL39L (ribosomal protein L39 like)
- SCCPDH (saccharopine dehydrogenase (putative))
- SMC1A (structural maintenance of chromosomes 1A)
- STK10 (serine/threonine kinase 10)
- TCTA (T cell leukemia translocation altered)
- TMEM50A (transmembrane protein 50A)
- TRIM13 (tripartite motif containing 13)
- ZNF813 (zinc finger protein 813)
- ZNF839 (zinc finger protein 839)
- ZNF84 (zinc finger protein 84)
- ZNF93 (zinc finger protein 93)
- ZNHIT1 (zinc finger HIT-type containing 1)
- ZNRF4 (zinc and ring finger 4)
- ZP2 (zona pellucida glycoprotein 2)
- ZRSR2 (zinc finger CCCH-type, RNA binding motif and serine/arginine rich 2)
- ZZEF1 (zinc finger ZZ-type and EF-hand domain containing 1)
- ZZZ3 (zinc finger ZZ-type containing 3)

Down-regulated or lower (71):
ZXDC RSRP1 MRNIP ZXDB SGCB GAPDH IPO9 XBP1 SSBP2 ANXA11 TMEM97 CACNA1A MCUR1 TSKU ASRGL1 ADAM18 AASS NFATC4 ZWINT CETN2 PTGDR WWC2 ATP2C1 ARID5B ADAM17
YJU2 LHCGR UBE2J1 CTDP1 NOP14-AS1 CTDSP1 COASY CDKN2D CST8 MVB12B DRAM1 CALM1 CLDN7 ALG6 FBLN2 NPRL3 LRRC15 PPAT CCL18 AGFG2 BAIAP2 TCP11L1 BAP1 TBC1D1 CARMIL1
ERLIN1 STAMBP ME2 BCLAF1 ASIC2 DDX6 ACTL8 DNAJC6 REX1BD AQP1 SLC5A6 RGS2 EPHB3 ZSCAN5A KCTD5 URI1 NUDT21 AKT1 CLINT1 PUM2 CDC14A

Set: CPC001 HA1E 24H-h 89 dihydrochloride-10.0
